Set: GABRG1 knockdown 96h A375
Species: Homo sapiens
Database: Enrichr library L1000 Kinase and GPCR Perturbations
Set type: genes differentially expressed after knockdown, knockout, mutation or overexpression of the named gene
Resource: https://clue.io/

Up-regulated or higher (300):
KLHL29, PPP1R3D, CMKLR1, TAAR3P, PEX5L, MAP2K5, SMYD5, SP4, MAB21L4, ANKMY1, ZNF8, AZI2, KRT38, FMO6P, ADAMTS6, GAS8-AS1, KRTAP2-4, KIF17, TAF1C, GFRA4, ID2B, ZNF12, RPL10A, UFL1, RRP15,
SLC24A1, MAGEB1, PLEKHF2, CDX2, ATP11A, PARP16, CCN2, CFDP1, WRNIP1, LPO, KLKB1, PDCD6, RXRG, SLC24A2, GPR75, FLJ11710, IL16, AP3B2, VAV2, CIAO3, HS6ST1, LOC202181, LINC00474, LINC00328, ACKR5,
MTMR8, PLAAT2, ERG, DLGAP2, SPINT3, ZNF221, ZCCHC10, TAF7, FOXD2, CDC16, RPL13, MAP1B, FUBP1, MTARC2, LOC100131298, LATS1, ASCC2, RNASEH1, RAB33B, RNF31, POU4F3, MTA1, OR2C1, FOXN2, LOC51145,
SLIT3, SEPTIN6, IFNA14, MID2, KCNK2, GNAT2, ZNF224, DDX27, GLE1, WSCD2, TAS2R1, KCNB2, TAF1A, CHAT, PRPS1L1, BMP8B, NTF3, RPS8, RAB11FIP3, TIAM2, FGFR3, EPB41L4A, GPR85, RSL24D1, OBI1,
ZNF197, CMKLR2, OR7C1, ZNF204P, LMNA, HOXC10, ABO, EIF3M, PPP1R12B, ZNF652, CDKN2A-AS1, MAGEB4, MTSS2, OPN1SW, PKNOX1, C8orf44, TRAPPC12, PREX2, VEZT, DACT1, UBC, TEP1, ZBTB14, PCDHGA8, ZSCAN12,
SIX6, LINC01587, MGC2889, TMEM238L, PRAMEF11, PTPN14, MMP15, ITFG2, PDX1, TRPV5, OR6A2, AAR2, CCNK, LRAT, UNC13B, SERPINH1, CDKL1, TAAR2, ACTL7B, PAIP2B, ATP5PO, WWP2, POT1, MAPK13, BCKDHB,
AK2, SNRK, TRIM13, EPB41L5, SIKE1, UTF1, SLC14A2, PACC1, IER5, DR1, PCDHB13, EIF2B2, FRAS1, SUZ12P1, CPNE1, LOC100507630, ADAM8, NDUFA9, TRIM15, IFT57, TRAF5, DDX60, TSPY1, OCLM, ABCC9,
TBC1D8B, MTNR1A, ELAC1, CYRIB, LOC389906, SMARCAL1, ZKSCAN8, NKX3-1, TRMO, MTERF3, COX16, CAMSAP2, ARHGAP45, CSK, PLAC4, TACR1, MYL4, CXXC4, LIMD1, GLI2, GUCY1A1, IL17A, USP27X, MTRR, GRM8,
HSF2BP, INPP4A, BZW1, OR12D3, NAP1L4, PRPF6, MRPS10, MASP2, RNPEP, FGF5, SUPT20H, CTNNA3, HYDIN, ZNF573, GPR32, RAPGEF1, FAM106A, PDLIM3, DOC2A, SLIRP, NTNG1, FICD, GRIN2B, IL4, GUCY1A2,
PNPLA4, MTMR6, BAG6, GEMIN8, CAPRIN2, PRR14L, SLC5A7, TTC27, B3GALT1, LOC339290, HCG4B, TIMP3, ADCY9, DLGAP1, INTS3, SCN8A, SRSF10, ZNF442, DDX51, RPL34, OR10J1, PDE4A, ARL6IP4, TBC1D2B, SPIDR,
RRN3P1, SLC66A3, TNMD, NPR3, LDLRAD4, AKIRIN2-AS1, IL9R, TTLL4, ZBTB44, CATSPERG, RNF122, CYP7B1, GSTM4, IFNA4, ZFP2, NFATC4, ULK4, ZNF195, CACNA1E, NCR2, ADAMTS2, ENOSF1, PPM1E, N4BP3, LAT2,
SH2D3C, RPS6KA6, ARL15, LOC100130741, ZKSCAN3, NDN, KIAA1654, ZC3H15, PFDN4, TLX3, DTWD1, TAS2R3, HTR3B, KIF25-AS1, SAG, RRH, PRR15L, RYK, PSMA7, GRM6, SCUBE3, PSMC4, MBL1P, ZNF419, ZFYVE9

Down-regulated or lower (300):
ABCB1 ABCB9 ABHD10 ACVR1B ADPRH AGFG1 AKR1C2 AKR1C3 ALKBH4 ALPI ANKRD40 APLP1 APOL6 ARK2N ATP1B3 ATP5MC3 ATP9B B4GALT1 B4GALT4 BBS4 BCAP29 BFSP1 CACNA1A CAMK2B CCT4
CD160 CD38 CD3E CDC25A CDC27 CDSN CEP55 CHEK1 CHMP7 CHRNA3 CHRNB1 CHST10 CIAPIN1 CLEC3B CNOT1 CNR2 CNTLN COPS8 COX8A CP CTR9 CTSL DCAF13 DCTN2 DDB1
DDX46 DIO2 DLD DLX6 DMAC2L DNAAF8 DNAJB12 DNASE1L1 DNM1L DRC9 DSG1 DUSP22 E2F4 EEF1A1 EGFL7 EMC6 EMID1 ENDOU ENTREP3 ERC2-IT1 ERO1A ETV6 EXOSC4 FARSA FBXO7
FBXW10B FECH FEV FGF1 FLT3LG FOLH1B FOXH1 FPR2 FRAT1 FRS2 FRYL GABPA GALNT10 GAPVD1 GCNT2 GFRA2 GLT8D1 GNG13 GPER1 GTF2E2 H4C5 HCCS HILPDA HMOX2 HOXD3
HPN HS2ST1 HS3ST3B1 HSD17B11 HSDL2 IGH IGHMBP2 IL19 IL21 IL36G INCENP INTS14 IPO7 ISCA1 ITPKC KANSL3 KCNJ4 KCNK7 KDM4B KIF18B KRT33A KRTAP5-9 LARS2 LIG4 LIMK2
LLGL1 LLPH LMAN1 LNPEP LOC440792 LSM14A M6PR MAN2B2 MAP1LC3C MAP6D1 MAPKAP1 MED7 MEGF8 MEN1 MET MKLN1 MPP2 MPRIP MPZL1 MRFAP1L1 MRPL49 MTF2 MTMR12 MTMR3 MTNR1B
MUSK MXRA7 N4BP1 NAA50 NACA4P NDC1 NDUFAF1 NEK4 NEUROG3 NFE2L1 NMT2 NNMT NOP16 NPEPL1 NPLOC4 NR2F2 NSDHL NSL1 NUP85 ORC5 OSM OTUB2 PAK1 PCDH1 PCDH7
PCYOX1 PDGFB PFKL PHC2 PHF8 PHOX2A PHTF1 PIGC PIK3C3 PIK3R3 PLA2G15 PLD1 PLOD1 PLOD3 PLSCR4 PPARD PPIA PPP1CC PPY2P PRKAA2 PROCR PROS1 PRSS3 PSG4 PSMB7
PUS7 PVR PYGB PYGL RAB27B RAB2A RALB RCHY1 REEP2 REEP4 RFPL1S RFX7 RGS11 RINT1 RNF10 RPA2 RPL13A RPL30 RPL37 RPL6 RPLP0 RPP14 RPP38 RPRD1A RPS12
RPS18 RPS24 RPS6 RRP7A RXRB SAMM50 SAP130 SCARA3 SCARB2 SCN3B SEMA3F SEPTIN2 SH3GL1 SHOC2 SIK3 SLC12A5 SLC18A3 SLC22A14 SLC25A13 SLC31A2 SLC39A1 SLC39A9 SLC6A2 SLC9A8 SLC9D1
SMG6 SNIP1 SPAG7 SPTAN1 SPX STRA6 TAP2 TAPBP TBX4 TERF2 THRA TLK1 TM9SF3 TMBIM1 TMCO1 TMED5 TMEM14A TMEM248 TMEM94 TMLHE TNFAIP2 TNFSF8 TPI1 TRAM2 TRAPPC3
TREX2 TRPM8 TSPAN14 TSPAN3 TSR2 TXNRD1 UBE2G1 UBE2H UBOX5 UBXN4 UGCG UGGT1 UPK3A VDAC3 VLDLR VPS39 WDFY3 WDR3 WDR4 WWOX YEATS2 YIPF1 ZNF212 ZNF576 ZNF592
